CRCGN008_HEPG2_24H:F20
Homo sapiens, Harmonizome dataset Carcinogenome Chemical Perturbation Carcinogenicity Signatures

triprolidine.hcl monohydrate 19.0 um perturbation at 24 h in HEPG2 (Carcinogenome)

Set type: small molecule perturbation
Association: gene-small molecule perturbation associations by differential expression of gene following small molecule perturbation
Measurement: gene expression by L1000 assay

Increased expression (22):
IKBKE, MYLK, SMIM40, NOTCH1, MINDY1, CHN1, EGF, CLPX, NOL3, NFATC4, SSBP2, CHEK2, MAP7, ETS1, SLC37A4, PHKA1, GATA2, SERPINF2, SLC25A10, SMPDL3A, SLC43A1, HPN

Decreased expression (38):
- PCNA (proliferating cell nuclear antigen)
- ST6GALNAC2 (ST6 N-acetylgalactosaminide alpha-2,6-sialyltransferase 2)
- TUBB6 (tubulin beta 6 class V)
- CD320 (CD320 molecule)
- THAP11 (THAP domain containing 11)
- DNM1L (dynamin 1L)
- SLC35F2 (solute carrier family 35 member F2)
- TLCD3A (TLC domain containing 3A)
- IARS2 (isoleucyl-tRNA synthetase 2, mitochondrial)
- SMNDC1 (survival motor neuron domain containing 1)
- ZNF586 (zinc finger protein 586)
- CCNB2 (cyclin B2)
- VDAC1 (voltage dependent anion channel 1)
- FASTKD5 (FASTK mitochondrial RNA regulator 5)
- ARID5B (AT-rich interaction domain 5B)
- MAPK13 (mitogen-activated protein kinase 13)
- DDX3Y (DEAD-box helicase 3 Y-linked)
- TLE1 (TLE family member 1, transcriptional corepressor)
- FIS1 (fission, mitochondrial 1)
- HMGCS1 (3-hydroxy-3-methylglutaryl-CoA synthase 1)
- FBXL12 (F-box and leucine rich repeat protein 12)
- TMEM230 (transmembrane protein 230)
- CASP7 (caspase 7)
- YARS2 (tyrosyl-tRNA synthetase 2)
- NRIP1 (nuclear receptor interacting protein 1)
- CDS2 (CDP-diacylglycerol synthase 2)
- HSPA8 (heat shock protein family A (Hsp70) member 8)
- COG4 (component of oligomeric golgi complex 4)
- DDRGK1 (DDRGK domain containing 1)
- RESF1 (retroelement silencing factor 1)
- ZNF426 (zinc finger protein 426)
- SNRPB2 (small nuclear ribonucleoprotein polypeptide B2)
- MAVS (mitochondrial antiviral signaling protein)
- EMC8 (ER membrane protein complex subunit 8)
- UBXN6 (UBX domain protein 6)
- ZNF544 (zinc finger protein 544)
- PYCARD (PYD and CARD domain containing)
- PPM1D (protein phosphatase, Mg2+/Mn2+ dependent 1D)
